Futibatinib_HS-578T
Homo sapiens, Harmonizome dataset Tahoe Therapeutics Tahoe 100M Perturbation Atlas

Futibatinib perturbation in HS-578T cell line (Tahoe Therapeutics)

Set type: drug perturbation
Association: gene-drug perturbation associations by differential expression of gene following drug perturbation
Measurement: gene expression by RNA-seq

Increased expression (100):
COL1A1, COL6A3, STC1, COL5A1, FTH1, ITGA5, LOXL2, CAVIN1, MT2A, LOX, COL6A2, EXT1, TM4SF1, TGFBI, COL7A1, EEF2, APP, LOC112694756, GAPDH, EIF1, CALU, MYO10, PLOD2, CLMP, CTSB,
COL1A2, SDC2, SERPINE1, HMGA2, EEF1A1, ABCA1, OSMR, MT1X, HSPA8, TMEM158, KLF6, GANAB, EEF1G, COL3A1, CD44, NAV1, TPT1, FAM20C, GFPT2, RRBP1, PLEC, MICAL2, RUNX1, LAMB3, SAFB2,
HAS2, MTSS1, ITGB5, ARHGAP22, DOCK5, HLA-E, KPNB1, TGFB1, SEPTIN9, MYH9, FLNA, ERRFI1, SIPA1L3, ST3GAL1, NRP1, RPL4, MAP4K4, AHNAK, ITGB1, RABGEF1, PYGL, ANKH, GNAS, SNX14, RPS2,
RASA3, SLC25A37, HS3ST3A1, BTG1, EHD2, DEPP1, SGIP1, GNAI2, NFE2L1, PRRX1, EIF4A1, GLIS3, ICAM1, BZW1, EVI5, PGAM4, PARP14, TUBB, SDC4, ITPR1, SRGAP1, DNAAF9, DCBLD2, EMP1, ZEB1

Decreased expression (100):
- IGFBP3 (insulin like growth factor binding protein 3)
- HSPA5 (heat shock protein family A (Hsp70) member 5)
- SPARC (secreted protein acidic and cysteine rich)
- FN1 (fibronectin 1)
- FNDC3B (fibronectin type III domain containing 3B)
- HSP90B1 (heat shock protein 90 beta family member 1)
- UBR5 (ubiquitin protein ligase E3 component n-recognin 5)
- KCNMA1 (potassium calcium-activated channel subfamily M alpha 1)
- RBMS3 (RNA binding motif single stranded interacting protein 3)
- IL6ST (interleukin 6 cytokine family signal transducer)
- PSD3 (pleckstrin and Sec7 domain containing 3)
- GBE1 (1,4-alpha-glucan branching enzyme 1)
- PDIA3 (protein disulfide isomerase family A member 3)
- PABPC1 (poly(A) binding protein cytoplasmic 1)
- BBX (BBX high mobility group box domain containing)
- ALCAM (activated leukocyte cell adhesion molecule)
- EDIL3 (EGF like and discoidin domains 3)
- GOLGA4 (golgin A4)
- PDIA6 (protein disulfide isomerase family A member 6)
- PTMA (prothymosin alpha)
- TRIO (trio Rho guanine nucleotide exchange factor)
- VEGFA (vascular endothelial growth factor A)
- CADM1 (cell adhesion molecule 1)
- PDE4D (phosphodiesterase 4D)
- TFG (trafficking from ER to golgi regulator)
- TRAM1 (translocation associated membrane protein 1)
- ZFAND3 (zinc finger AN1-type containing 3)
- HSP90AA1 (heat shock protein 90 alpha family class A member 1)
- PRELID2 (PRELI domain containing 2)
- SOD2 (superoxide dismutase 2)
- MAGI2 (membrane associated guanylate kinase, WW and PDZ domain containing 2)
- ZSWIM6 (zinc finger SWIM-type containing 6)
- BNIP3L (BCL2 interacting protein 3 like)
- CAMTA1 (calmodulin binding transcription activator 1)
- EIF4G2 (eukaryotic translation initiation factor 4 gamma 2)
- ZCCHC7 (zinc finger CCHC-type containing 7)
- VCAN (versican)
- DSTN (destrin, actin depolymerizing factor)
- ZNF292 (zinc finger protein 292)
- QKI (QKI, KH domain containing RNA binding)
- CDH2 (cadherin 2)
- CTNNA1 (catenin alpha 1)
- ZFPM2 (zinc finger protein, FOG family member 2)
- ROBO1 (roundabout guidance receptor 1)
- CANX (calnexin)
- POSTN (periostin)
- NAMPT (nicotinamide phosphoribosyltransferase)
- UBC (ubiquitin C)
- RPS6 (ribosomal protein S6)
- ERO1A (endoplasmic reticulum oxidoreductase 1 alpha)
- DST (dystonin)
- ATXN1 (ataxin 1)
- B2M (beta-2-microglobulin)
- HYOU1 (hypoxia up-regulated 1)
- GOLGB1 (golgin B1)
- RPL35A (ribosomal protein L35a)
- ENO1 (enolase 1)
- COL6A1 (collagen type VI alpha 1 chain)
- SLC39A14 (solute carrier family 39 member 14)
- COL8A1 (collagen type VIII alpha 1 chain)
- TAX1BP1 (Tax1 binding protein 1)
- HIVEP2 (HIVEP zinc finger 2)
- YBX1 (Y-box binding protein 1)
- ZBTB20 (zinc finger and BTB domain containing 20)
- S100A9 (S100 calcium binding protein A9)
- HERPUD1 (homocysteine inducible ER protein with ubiquitin like domain 1)
- FXR1 (FMR1 autosomal homolog 1)
- HDAC9 (histone deacetylase 9)
- SPTBN1 (spectrin beta, non-erythrocytic 1)
- TSC22D2 (TSC22 domain family member 2)
- POTEF (POTE ankyrin domain family member F)
- COPA (coat protein complex I subunit alpha)
- DOCK7 (dedicator of cytokinesis 7)
- PGM3 (phosphoglucomutase 3)
- HSP90AB1 (heat shock protein 90 alpha family class B member 1)
- PFN1 (profilin 1)
- MTDH (metadherin)
- ACTG1 (actin gamma 1)
- TENM3 (teneurin transmembrane protein 3)
- RAB1A (RAB1A, member RAS oncogene family)
- ARF4 (ARF GTPase 4)
- EGR1 (early growth response 1)
- SETD5 (SET domain containing 5)
- PICALM (phosphatidylinositol binding clathrin assembly protein)
- TNKS (tankyrase)
- SLC38A2 (solute carrier family 38 member 2)
- SEPTIN7 (septin 7)
- TMSB4X (thymosin beta 4 X-linked)
- RBPJ (recombination signal binding protein for immunoglobulin kappa J region)
- SPOCK1 (SPARC (osteonectin), cwcv and kazal like domains proteoglycan 1)
- GFPT1 (glutamine--fructose-6-phosphate transaminase 1)
- CALD1 (caldesmon 1)
- HNRNPR (heterogeneous nuclear ribonucleoprotein R)
- SLC38A1 (solute carrier family 38 member 1)
- WASF2 (WASP family member 2)
- FTL (ferritin light chain)
- GARS1 (glycyl-tRNA synthetase 1)
- EPS8 (EGFR pathway substrate 8, signaling adaptor)
- CCDC80 (coiled-coil domain containing 80)
- FBXO32 (F-box protein 32)
